Organism: Homo sapiens
Source: Enrichr library LINCS L1000 Chem Pert
Set type: genes differentially expressed after treatment with a drug or compound
Resource: https://clue.io/

Up-regulated or higher (9):
ANXA11, ARHGAP28, AURKA, CA12, CHRDL1, GNB5, HSPA13, NOTCH1, SPP1

Down-regulated or lower (1):
NR0B2

Gene set: CPC020 VCAP 6H-chlorpromazine-10.0
